Gene list: RARB knockdown 96h HEPG2
Species: Homo sapiens
Database: Enrichr library L1000 Kinase and GPCR Perturbations
Set type: genes differentially expressed after knockdown, knockout, mutation or overexpression of the named gene
Resource: https://clue.io/

Up-regulated or higher (300):
NOCT, CRTC3, MAGEA4, OR7E19P, ERCC1, ODR4, PPOX, NOL3, SRD5A2, HCRTR2, SYK, DOP1B, NPIPB3, PSKH1, PCDH1, GNL1, PEX11A, LPCAT3, PDE4DIP, WT1-AS, CCZ1, TMCO6, GNAT2, INHA, GDAP2,
OR1G1, HAUS5, CHN1, OTOF, CHAC1, CHRND, TIAM2, FUBP1, MC5R, QRICH1, ZNF211, BNC1, SLC66A3, RNF44, CCDC88C, GALNT3, GLP1R, BRD7P3, NCDN, TMEM8B, THOC6, LINC01963, EPS15L1, XAF1, PLA2G4A,
AFAP1, AUNIP, SIRT5, KATNIP, RAP2B, GPR137, GJB5, MAP9, CCZ1B, NKX3-2, GRM1, FABP6, PRDM9, SNAPC4, SMC3, OPRL1, TCF20, PAFAH1B2, NAP1L2, CHPF, CDK19, IFNA7, PTTG3P, ADAM5, RNASE1,
CYSLTR2, CYP2U1, RDH8, GPATCH4, FGF5, ATG12, ALOX5, PRKACA, CFAP46, CEP41, THG1L, HOXA3, PACC1, DIAPH2-AS1, HSPB3, HCG4B, RORB, LINC01711, NMBR, AAMDC, OPLAH, DNAH9, CFAP45, TM6SF1, ZNF277,
CPQ, TACR1, PPP1R12B, CTAG2, CDS2, FAIM, EPM2A, E2F2, REST, PSG11, RBMS2, MTMR8, TAF6L, ADNP2, EPB41L4A, OR10H1, UMPS, TONSL, OR12D2, SOX2, CENPE, RFPL3, ADAMTS6, ASGR1, PRLR,
TGM4, GUCY1A2, ZNF287, GNG10, DNAJB5, TTLL5, NPVF, MRPL2, ENTPD7, TAS2R16, GSN-AS1, CLP1, ADRB3, EFCAB14, MKS1, CYP39A1, TCEAL2, NUSAP1, PRRC2B, ARHGAP35, CD2BP2, ERI2, GNB1L, LOC100129361, INPP4A,
BTBD18, TRHR, SLC35E1, TET3, NOD1, NPAP1, CEP57, HDGFL3, PHKG2, UNC45A, USP16, CNOT4, DSG3, POLR2K, ADCYAP1R1, AKT2, CDH13, CHMP6, AMZ2, CYP2E1, PKD2, ANKRD34C, TBXT, FGF22, ZNF235,
KLF8, CD33, ACSL6, DNAH6, SH3GLB1, MKNK1, ANKRD11, DNM3, ZMYM1, LOC100507424, KIF25, HFE, HMMR, IBA57, NOS1, POU4F3, RGS3, MKRN3, MOAP1, CREB3, MARCHF2, EPB41L5, SYNC, IFT27, WASF1,
STATH, TPST2, SIK2, ZNF219, RAD51B, N4BP3, AGL, GTF3C4, GPR75, DCAF1, TBX1, NAXD, GPR45, EIF4G3, ZNF221, ZBTB22, MCF2, NOTCH4, ZFAND6, CCNH, CSNK2A2, BTG3, VPS11, RBM17, CACNB2,
GPR50, IMP4, POLQ, LOC100131825, TBX10, TMEM238L, TP53TG1, SND1-IT1, USP21, CEP290, ECI1, SCAND2P, CCKBR, MAP4K4, HS2ST1, JHY, ANP32CP, SCARF1, FGD1, KIF13A, CERS4, CAPN9, DKFZP434C153, TTI2, RRH,
UNKL, UTF1, TRIB3, ZNF345, LEMD3, PBXIP1, CA11, NUP133, SPRED2, PRKAB2, P2RX2, ZNF446, KRI1, BCHE, TTK, CBX5, ORC1, HR44, COL19A1, RNF185, ZNF302, ITGAM, ONECUT1, MCM3AP, IL9R,
NR4A2, TAF7, IMPG2, KCNK13, MT3, PTPN21, OCLM, LDHB, RFX5, SCN10A, DNAJB6, RHBDL1, MRPL22, SLC4A5, ULK1, MAGI2, CCR8, PDE6B, KIR3DL1, TDRD12, OR3A1, ZFAND1, LOC100505870, KIAA1654, TMEM40

Down-regulated or lower (300):
TIE1, PPP2R3C, MEX3D, TIPIN, HIPK3, PLEKHO2, SHPK, RIOK3, TEX28, TUBA1A, SLC38A1, ANKZF1, RRAGD, GPR39, GPR35, DRAM1, ZNF205-AS1, NXPE3, ATP6V1G2, DPYSL2, ESRRB, RDH14, NADK, LDLR, CLIC1,
FBXO24, SDC1, CCDC51, IKBKG, TNXB, VPS51, SACK1E, ATG4B, MNMIP1, CHMP3, MPC2, SCN7A, TUBG2, MED8, SKAP2, FBXO41, PADI1, KCNK7, LRFN4, TAGLN, RCOR1, RARA, MAB21L4, CYP4F12, PRKD2,
SLC13A1, GK2, ZSCAN18, PDIA6, RBM7, WAPL, MTMR2, TUBA3D, SLC5A12, MPL, ANXA7, KRT23, SPON2, SNX6, TICAM1, MAP6D1, XPNPEP2, SPHK2, ECE1, BAZ1A, KRT18, ANKLE2, PRKCD, URM1, MGLL,
BOP1, ANKRD7, ZCCHC24, STUB1, SCNN1G, APOBEC1, SLC35F6, POMT2, LMO1, GSTM1, AAMP, STK11, FOXN2, CLCN6, SSR4, RNF121, ACAD10, LRRC14, PACS2, SLC22A5, ARFRP1, DELEC1, ANXA11, PPARD, B3GAT3,
DHRS11, SLC25A44, MEGF9, ZPBP, JADE2, CEMIP2, BACE2, LEPROTL1, TMEM50A, FOXJ3, PHOX2A, TRPM3, OLIG2, PPIF, ATP6V0E2, ZNF480, EVA1B, RAB29, COASY, UBA1, HAO2, PSMB5, ENTPD2, AURKAIP1, TSPAN5,
ZC3H3, ELL, STX11, CYP4F2, SCN5A, PSMG1, TLE3, TUFM, FAM174C, UGT2B28, RALBP1, NPM3, CATR1, CHRNA6, LSM14B, HAVCR1, CDKN1B, SIDT2, POLR3F, CTSC, SETD2, TGM3, EML3, PKLR, PTCH1,
ASTE1, GOLGA7, ADAM10, LILRA3, APEX1, GIPC2, PFKL, TIMP1, CHCHD2, ZZEF1, CYP2F1, PLD1, HADHA, RHOF, SOX30, ATXN7L1, PVT1, UBOX5, S100A12, ALLC, MGC13053, SMAD5-AS1, ACTR6, IGLV1-40, CLCN2,
EMC7, DHX34, WDCP, TRAPPC12, SRPX, APH1B, ACE2, BZW1, MAP2K6, NELFB, CASKIN2, POLRMT, FAAP100, C3, PPM1G, NIPA2, MVP, NID1, CAD, ZNF142, FZR1, AP5S1, CCT5, GSG1, RABGGTA,
ING1, VAMP5, OR10C1, SH2D2A, MTHFR, RCHY1, TNFAIP6, RYBP, CSK, GPKOW, FMO1, MTMR12, MPZL1, ARHGEF5, TMEM115, OR7E87P, GAMT, UBAP1, MYD88, ASPA, STMN1, PHLPP2, PPP1R13L, KCNK15, YES1,
LPIN1, EDF1, TGFBI, MTERF4, GPX4, TSG101, ITSN2, ZDHHC24, MLXIP, UBA3, PANK2, ERP29, RITA1, FGF17, RPS14P3, SLC9D1, RNF32, NOS3, PRAF2, YIPF2, GTF2H4, GPX1, PAPOLB, ZNHIT2, TMEM109,
PRDM16, UIMC1, CAMK2G, CHMP7, SERPINA1, TMEM94, ACE, LMTK2, ARHGEF10, EFHD2, SFSWAP, NKX2-8, MEAF6, GDF15, ZFAND3, KRT8P12, ALDH7A1, ZMYND8, ATF6B, MYO7A, A2M, NPTX2, GPT, SRPK1, AACS,
SDF4, DPH2, GIPC1, TTC23, ST3GAL5, GRAMD4, KRT19P2, RNF126P1, AFF4, SYMPK, SIRT3, ABI1, SLC25A15, SLC38A2, CEBPB, PCBP4, MTIF2, POM121L9P, BPESC1, MAPK8IP3, SHMT1, HNRNPK, SGTA, SLC6A6, RPL27A
